LJP007 A549 24H-NVP-TAE226-1.11
Homo sapiens, Enrichr library LINCS L1000 Chem Pert

Set type: genes differentially expressed after treatment with a drug or compound
Resource: https://clue.io/

Up-regulated or higher (21):
BST2, STAT1, EIF1AY, NOTCH1, ABCC3, NINJ1, CDK19, DDX3Y, LDOC1, IFITM1, YPEL5, TST, RNASE1, PLXNB2, TNS3, AZGP1, ITGAV, SPATA20, PDLIM1, PON2, GADD45B

Down-regulated or lower (16):
- ORC6 (origin recognition complex subunit 6)
- CDC6 (cell division cycle 6)
- CDC25A (cell division cycle 25A)
- NOLC1 (nucleolar and coiled-body phosphoprotein 1)
- UBE2S (ubiquitin conjugating enzyme E2 S)
- AEBP1 (AE binding protein 1)
- TMEM158 (transmembrane protein 158)
- TEX10 (testis expressed 10)
- TPPP3 (tubulin polymerization promoting protein family member 3)
- CXCL1 (C-X-C motif chemokine ligand 1)
- CCNB2 (cyclin B2)
- BAG2 (BAG cochaperone 2)
- ODC1 (ornithine decarboxylase 1)
- PSAT1 (phosphoserine aminotransferase 1)
- PFN2 (profilin 2)
- POLG2 (DNA polymerase gamma 2, accessory subunit)
